Set: BRD-K69516039_-666_MCF7_6.0_h_10.0_um
Species: Homo sapiens
Database: Harmonizome dataset LINCS L1000 CMAP Signatures of Differentially Expressed Genes for Small Molecules
Set type: small molecule perturbation
Association: gene-small molecule associations by differential expression of gene following small molecule perturbation
Measurement: gene expression by L1000 assay

Increased expression (58):
- 1060P11.3
- ALOX5 (arachidonate 5-lipoxygenase)
- ANO1 (anoctamin 1)
- APOBEC3G (apolipoprotein B mRNA editing enzyme catalytic subunit 3G)
- BHLHE41 (basic helix-loop-helix family member e41)
- CALD1 (caldesmon 1)
- CCN2 (cellular communication network factor 2)
- CD24 (CD24 molecule)
- CD55 (CD55 molecule (Cromer blood group))
- CDA (cytidine deaminase)
- CEACAM1 (CEA cell adhesion molecule 1)
- CREB3L2 (cAMP responsive element binding protein 3 like 2)
- DDX60 (DExD/H-box helicase 60)
- DLK1 (delta like non-canonical Notch ligand 1)
- DOCK9 (dedicator of cytokinesis 9)
- DPP4 (dipeptidyl peptidase 4)
- EIF1AY (eukaryotic translation initiation factor 1A Y-linked)
- FAM3C (FAM3 metabolism regulating signaling molecule C)
- FOSB (FosB proto-oncogene, AP-1 transcription factor subunit)
- GLRX (glutaredoxin)
- HBB (hemoglobin subunit beta)
- HCP5 (HLA complex P5)
- HERC6 (HECT and RLD domain containing E3 ubiquitin protein ligase family member 6)
- HLA-C (major histocompatibility complex, class I, C)
- HOXB2 (homeobox B2)
- ID3 (inhibitor of DNA binding 3)
- IDO1 (indoleamine 2,3-dioxygenase 1)
- IFI16 (interferon gamma inducible protein 16)
- IFIT2 (interferon induced protein with tetratricopeptide repeats 2)
- LEF1 (lymphoid enhancer binding factor 1)
- LRRN3 (leucine rich repeat neuronal 3)
- MME (membrane metalloendopeptidase)
- MTSS1 (MTSS I-BAR domain containing 1)
- NBL1 (NBL1, DAN family BMP antagonist)
- NEFH (neurofilament heavy chain)
- NID2 (nidogen 2)
- NT5E (5'-nucleotidase ecto)
- PLAC8 (placenta associated 8)
- PLPP3 (phospholipid phosphatase 3)
- PRAME (PRAME nuclear receptor transcriptional regulator)
- PTN (pleiotrophin)
- RBP4 (retinol binding protein 4)
- RCAN1 (regulator of calcineurin 1)
- RETREG1 (reticulophagy regulator 1)
- RGCC (regulator of cell cycle)
- RGS10 (regulator of G protein signaling 10)
- RRBP1 (ribosome binding protein 1)
- SAMD9 (sterile alpha motif domain containing 9)
- SCGB1D2 (secretoglobin family 1D member 2)
- SERPINE2 (serpin family E member 2)
- SFRP4 (secreted frizzled related protein 4)
- SLC39A8 (solute carrier family 39 member 8)
- TRIM22 (tripartite motif containing 22)
- TSPAN5 (tetraspanin 5)
- TXNIP (thioredoxin interacting protein)
- VIM (vimentin)
- ZBTB18 (zinc finger and BTB domain containing 18)
- ZNF274 (zinc finger protein 274)

Decreased expression (36):
- ZMYM2 (zinc finger MYM-type containing 2)
- CCNF (cyclin F)
- MBOAT7 (membrane bound acylglycerophosphatidylinositol O-acyltransferase MBOAT7)
- NPY1R (neuropeptide Y receptor Y1)
- CXCL12 (C-X-C motif chemokine ligand 12)
- CDCA4 (cell division cycle associated 4)
- MRPS11 (mitochondrial ribosomal protein S11)
- TOR1A (torsin family 1 member A)
- NPEPL1 (aminopeptidase like 1)
- SKIC8 (SKI8 subunit of superkiller complex)
- RGS5 (regulator of G protein signaling 5)
- CCNB1 (cyclin B1)
- PLK2 (polo like kinase 2)
- DCK (deoxycytidine kinase)
- GATA3 (GATA binding protein 3)
- MGP (matrix Gla protein)
- SPR (sepiapterin reductase)
- CDKN3 (cyclin dependent kinase inhibitor 3)
- CALML5 (calmodulin like 5)
- ATF5 (activating transcription factor 5)
- GATA6 (GATA binding protein 6)
- RPL38 (ribosomal protein L38)
- NFIB (nuclear factor I B)
- RPL37A (ribosomal protein L37a)
- DTNA (dystrobrevin alpha)
- CRIP2 (cysteine rich protein 2)
- MMP7 (matrix metallopeptidase 7)
- EIF5 (eukaryotic translation initiation factor 5)
- SPINK1 (serine peptidase inhibitor Kazal type 1)
- SCAND1 (SCAN domain containing 1)
- CDC45 (cell division cycle 45)
- PFN2 (profilin 2)
- EIF4B (eukaryotic translation initiation factor 4B)
- LMCD1 (LIM and cysteine rich domains 1)
- MYBPC1 (myosin binding protein C1)
- PALLD (palladin, cytoskeletal associated protein)
